BG-1025
Homo sapiens, Enrichr library LINCS L1000 Chem Pert Consensus Sigs

Set type: genes differentially expressed after treatment with a drug or compound
Resource: https://maayanlab.cloud/sigcom-lincs/#/Download

Up-regulated or higher (247):
APLP2, SGK1, TEX10, TYR, ITGB3, SOX10, TBC1D31, CCR7, PPP2R5E, SDC2, EPHA3, SVIL, BACH2, CRABP2, SCPEP1, IFT57, EMP1, EPHB6, ANGPT1, SELENOT, UCHL3, CDC42, ZEB1, RNF128, RIPOR2,
INPP5F, SLC16A1, SERTAD2, ARHGAP32, USP48, SPRR1B, NEK7, CXADR, NAV3, RAD23B, MYOF, DAD1, SNAP25, FOXG1, ITM2A, NOSIP, TSPAN5, PTX3, SNCA, MAN2A1, ERBIN, CDHR1, DHRS3, SOX9, GASK1B,
CCDC88A, S100B, ACSL1, RGS2, NFKBIB, BLVRB, ALDH1A2, DNAJA3, COXFA4L2, BRD4, TYRP1, FLG, MAGEA3, F2RL1, HBD, PLOD2, GPC3, MAGEA6, COLEC12, SERPINB4, S100A7, ADORA2B, LHFPL2, AHNAK, PDCD10,
CD2AP, TCF7, GPR37, ENO1, PGAM1, CORO1C, ETV1, NNAT, RIPK4, POLR3G, EML3, CX3CR1, MRTFB, TYMP, SLC25A4, CHST2, CDC42EP3, TBC1D4, TNFRSF10B, EXT1, CLGN, P3H1, ATP6V1D, SLC26A2, CLCN3,
FUCA1, LEF1, HSD17B2, ARL6IP5, ENC1, SERPINA3, KRT14, ATP1B3, SLC35F2, TNIK, OSTM1, TTC13, FAM107A, ZNF750, SLC7A1, CTSH, TGFBI, LAMA4, S100A2, CD36, CALB2, RGS10, S100A9, AFP, GLRX,
OPHN1, ATP5F1C, MMD, ENAH, PFKP, AKT3, EIF4A3, NDRG2, STX12, PPOX, IPO13, UBL3, SEMA3C, LPXN, NRGN, ADAM28, DCBLD2, GFPT2, PON3, PDZK1IP1, CEMIP, COL1A1, BBX, GALNT10, IL6ST,
WNK1, PHLDA2, CD14, AIM2, ADAM10, DEGS1, FCMR, DCT, TGFBR2, DIMT1, ATP1B1, FCER1A, MBP, REV3L, GFAP, STUB1, EFHC2, CTSZ, PTPRM, LGALS2, SACS, PHACTR2, PPME1, PDPK1, PRRG1,
TMEM158, CPD, PMEL, HPGD, TNC, CST6, ST3GAL5, TAF15, ENO2, FERMT2, NMT2, KLK6, ANGPTL4, KIF2A, TF, LRRN3, CST5, GLIPR1, BCL2A1, NPTN, ANXA5, EGR3, HOXB6, TRAF5, KCTD12,
PIP, NEDD8, CHI3L1, F5, TIPARP, HAS2, SLC14A1, MICAL2, HOXB2, HEY1, CYB5A, PCDH9, CDCP1, PLBD1, GNG12, IER3, RCAN1, NOTCH2, STK39, DDX21, PLP1, GNG11, CNN3, FYB1, CHI3L2,
FCGBP, TMPRSS2, PLPPR4, PPP1CC, LRRFIP1, AP2S1, CA12, SERPINB3, CDA, TLE4, ATP6V1A, PLK2, TNFRSF12A, SLC38A1, QPCT, TFRC, IGSF3, TCN1, SHB, PRKD3, UBQLN2, ASPH

Down-regulated or lower (245):
ACAT1, ACAT2, ACTA2, ACYP2, ADI1, ADIRF, ADRM1, AKT1, ALDH1A1, ALDH4A1, ALDH5A1, ALDH8A1, ALDOB, ANK2, AP2A2, ASPN, ASS1, ATF5, BDH2, BEX4, BRCC3, C1R, C1S, CACNA2D2, CADM1,
CALCA, CASP10, CBS, CCL4, CCL5, CCNB2, CD99, CDC42BPB, CDT1, CEACAM6, CENPB, CEP57, CERS2, CFB, CFDP1, CFI, CHST15, CLEC11A, CLIC3, COLEC11, COQ8A, CST7, CTBP1, CTBP2, CTDSP1,
CTSK, CXCL9, CYBA, CYP27B1, CYP2J2, CYP4F3, CYP51A1, CYTIP, DENND3, DHCR24, DHCR7, DIAPH2, DIO1, DIXDC1, DKK1, DLD, DLK1, DNAJB2, DNAJC12, DNAJC2, DUSP3, E2F2, ECM1, ECM2, EHHADH,
EIF1AY, EIF5, ENO3, EPCAM, FAIM, FAM193A, FASN, FCGR2B, FPGS, FRZB, GAL, GALNT6, GAS2, GATAD1, GBA3, GLUL, GLYAT, GPNMB, GREB1, GSTA1, GSTT1, GZMA, HDGFL3, HIP1, HMGB3,
HMOX1, HOMER3, HOPX, ID1, IFI27, IFITM1, IFITM2, IFITM3, IGFBP2, ING3, IRS2, ISG20, ISYNA1, IVD, JCHAIN, KAT6B, KCNJ15, KCNJ16, KEAP1, LAMA5, LIPT1, LRP4, LSM5, LSS, MAB21L2,
MAFB, MARCKSL1, MATN2, MDK, MEPCE, MSLN, MSMB, MSN, MT1E, MT1F, MT1G, MT1H, MT1M, MTA1, MXRA5, MXRA7, MYBL2, MYH11, MZB1, NFKBIA, NGRN, NKG7, NME4, NMI, NPY1R,
NRCAM, NUCB1, OBSL1, PAH, PBLD, PBX3, PCSK6, PDE2A, PDZD2, PEBP1, PELI2, PFDN4, PGLS, PIGP, PIP5K1B, PIPOX, PIR, PLA1A, PLAGL2, PLAU, PLPBP, PLXNB2, PODXL, POLR2I, PPDPF,
PQBP1, PRKCQ, PTS, PXMP2, PYCARD, QPRT, RAMP1, RAP1GAP2, RARRES2, RASIP1, REG1A, RELN, REPIN1, RET, RGS5, RNF167, RPS27L, S100P, SCAND1, SCD, SDF2L1, SEL1L3, SFRP4, SHC1, SHMT1,
SLC25A1, SLC2A10, SLC2A4RG, SLC35E2B, SLC39A8, SLC47A1, SLC75A1, SLC7A8, SORBS3, SORD, SORL1, SPARCL1, STAR, STC2, SUV39H1, TAX1BP3, TBX3, TCF3, TFF3, THBS1, THOP1, TIMP1, TJP2, TMEM176A, TMEM176B,
TMEM208, TMT1A, TNIP1, TNIP2, TRAPPC3, TRIP6, TSPAN7, TSPAN8, TSPYL5, TUBB6, UBE2C, UBFD1, UCHL1, VAT1, VTCN1, ZBED1, ZBTB20, ZDHHC11, ZDHHC4, ZYX
